Gene list: Betamethasone dipropionate_A498
Species: Homo sapiens
Database: Harmonizome dataset Tahoe Therapeutics Tahoe 100M Perturbation Atlas
Description: Betamethasone dipropionate perturbation in A498 cell line (Tahoe Therapeutics)
Set type: drug perturbation
Association: gene-drug perturbation associations by differential expression of gene following drug perturbation
Measurement: gene expression by RNA-seq

Increased expression (100):
HIPK2 BIRC3 FKBP5 HOMER2 NAMPT ZFAND5 PTPRJ LAMB1 PACSIN2 MT1X SAA2-SAA4 FTH1 HPCAL1 SSH2 HIP1 POTEF TANC2 ERRFI1 SAA2 NFIA RBMS3 PBX1 PCBP3 IL6ST HNRNPU
SDK1 SRRM2 ACSL1 ABTB2 ERGIC1 DNM2 CLMB PRKDC SMIM44 ABCC4 HIF1A LDLRAD3 SLC39A14 ZNF608 NRCAM CLMP AHNAK NFE2L1 SET STK39 WDR43 DNAH5 PLIN2 NRP1 P3H2
PRKAG2 STAT3 MYO10 ABLIM3 PLS3 MYH9 SVIL POU5F1 TOP1 STIM1 GTF2I UTRN TMEM178B PKP4 STAT1 PDS5A ANPEP JPH2 B4GALT5 DNAJC5 TES RSL1D1 PTPN12 FOXO1 NCS1
SLTM ATP2A2 HMGB2 ACTN4 CEP70 MKI67 PPM1L EXOC4 LOC112694756 SLC25A13 PXDN PLCB4 SCMH1 BAZ1B XPR1 ANKS1B ZHX3 ABCC3 GSPT1 SEMA4B XPO1 STIL TUT4 MDM2 RAD50

Decreased expression (100):
- IGFBP3 (insulin like growth factor binding protein 3)
- FRMD4A (FERM domain containing 4A)
- ASPH (aspartate beta-hydroxylase)
- VIM (vimentin)
- CD44 (CD44 molecule (IN blood group))
- CXCL8 (C-X-C motif chemokine ligand 8)
- KCNMA1 (potassium calcium-activated channel subfamily M alpha 1)
- FTL (ferritin light chain)
- NDRG1 (N-myc downstream regulated 1)
- TRIO (trio Rho guanine nucleotide exchange factor)
- RAI14 (retinoic acid induced 14)
- EXT1 (exostosin glycosyltransferase 1)
- TMSB10 (thymosin beta 10)
- SPARC (secreted protein acidic and cysteine rich)
- FAT1 (FAT atypical cadherin 1)
- CCL2 (C-C motif chemokine ligand 2)
- CA12 (carbonic anhydrase 12)
- SERPINE1 (serpin family E member 1)
- GAPDH (glyceraldehyde-3-phosphate dehydrogenase)
- HSPA5 (heat shock protein family A (Hsp70) member 5)
- LOXL2 (lysyl oxidase like 2)
- PLOD2 (procollagen-lysine,2-oxoglutarate 5-dioxygenase 2)
- DCBLD2 (discoidin, CUB and LCCL domain containing 2)
- ZCCHC7 (zinc finger CCHC-type containing 7)
- MAP1B (microtubule associated protein 1B)
- B2M (beta-2-microglobulin)
- VCL (vinculin)
- CADM1 (cell adhesion molecule 1)
- SMAD3 (SMAD family member 3)
- ABCA1 (ATP binding cassette subfamily A member 1)
- AGAP1 (ArfGAP with GTPase domain, ankyrin repeat and PH domain 1)
- ALCAM (activated leukocyte cell adhesion molecule)
- FNDC3B (fibronectin type III domain containing 3B)
- ETV6 (ETS variant transcription factor 6)
- KYNU (kynureninase)
- UBA6 (ubiquitin like modifier activating enzyme 6)
- P4HB (prolyl 4-hydroxylase subunit beta)
- VCAM1 (vascular cell adhesion molecule 1)
- RABGEF1 (RAB guanine nucleotide exchange factor 1)
- SLC5A3 (solute carrier family 5 member 3)
- PRRC2C (proline rich coiled-coil 2C)
- FAM107B (family with sequence similarity 107 member B)
- BICD1 (BICD cargo adaptor 1)
- RND3 (Rho family GTPase 3)
- CREB5 (cAMP responsive element binding protein 5)
- HLA-B (major histocompatibility complex, class I, B)
- NAV2 (neuron navigator 2)
- HSP90B1 (heat shock protein 90 beta family member 1)
- ACBD3 (acyl-CoA binding domain containing 3)
- EHBP1 (EH domain binding protein 1)
- CALU (calumenin)
- SPAG9 (sperm associated antigen 9)
- PTMA (prothymosin alpha)
- CDCP1 (CUB domain containing protein 1)
- HNRNPA2B1 (heterogeneous nuclear ribonucleoprotein A2/B1)
- SPATS2L (spermatogenesis associated serine rich 2 like)
- CANX (calnexin)
- CMIP (c-Maf inducing protein)
- AKR1B1 (aldo-keto reductase family 1 member B)
- SLC4A4 (solute carrier family 4 member 4)
- SCD (stearoyl-CoA desaturase)
- DLG1 (discs large MAGUK scaffold protein 1)
- RPS6KC1 (ribosomal protein S6 kinase C1)
- PDE4D (phosphodiesterase 4D)
- AKAP9 (A-kinase anchoring protein 9)
- TPM1 (tropomyosin 1)
- RPL19 (ribosomal protein L19)
- TFPI (tissue factor pathway inhibitor)
- RUNX1 (RUNX family transcription factor 1)
- MRPS6 (mitochondrial ribosomal protein S6)
- TUSC3 (tumor suppressor candidate 3)
- GLIS3 (GLIS family zinc finger 3)
- GOLGA4 (golgin A4)
- RPL35A (ribosomal protein L35a)
- RPS19 (ribosomal protein S19)
- SPTBN1 (spectrin beta, non-erythrocytic 1)
- RPS4X (ribosomal protein S4 X-linked)
- ITGAV (integrin subunit alpha V)
- FRMD5 (FERM domain containing 5)
- SLC4A7 (solute carrier family 4 member 7)
- SQSTM1 (sequestosome 1)
- ATP1B1 (ATPase Na+/K+ transporting subunit beta 1)
- ZSWIM6 (zinc finger SWIM-type containing 6)
- ATP13A3 (ATPase 13A3)
- EGFR (epidermal growth factor receptor)
- DPYSL3 (dihydropyrimidinase like 3)
- AKT3 (AKT serine/threonine kinase 3)
- DGKI (diacylglycerol kinase iota)
- ITGB1 (integrin subunit beta 1)
- COG5 (component of oligomeric golgi complex 5)
- KIRREL3 (kirre like nephrin family adhesion molecule 3)
- PLK2 (polo like kinase 2)
- PHLDA1 (pleckstrin homology like domain family A member 1)
- YWHAZ (tyrosine 3-monooxygenase/tryptophan 5-monooxygenase activation protein zeta)
- HM13 (histocompatibility minor 13)
- CDR2 (cerebellar degeneration related protein 2)
- MACF1 (microtubule actin crosslinking factor 1)
- NRP2 (neuropilin 2)
- NAP1L1 (nucleosome assembly protein 1 like 1)
- RPS8 (ribosomal protein S8)
